Set: WZ4002 NSCLC-Parental PC9-WZ4002-tolerant 24hrs GSE75602
Species: Homo sapiens
Database: Enrichr library RNA-Seq Disease Gene and Drug Signatures from GEO
Study: GSE75602
Set type: genes differentially expressed between conditions of a GEO RNA-seq study
Resource: http://www.ncbi.nlm.nih.gov/geo/

Up-regulated or higher (498):
ABHD4 ABLIM1 AC010970 ACADVL ACOX1 ACSF2 ACTB ACTG1 ACTN1 ACTN4 ACTR3 ADAM10 ADGRF1 AHNAK AKR1B1 AKR1C2 AKR1C3 ALDH1A3 ALDH1B1 ALDH3A1 ALDH3B1 ALPG ALPP AMFR AMOTL2
ANAPC16 ANKRD13A ANO6 ANXA11 ANXA4 ANXA8 ANXA8L1 AOPEP AP000769 APLP2 APMAP APOBEC3B APOBEC3C APOL6 ARF4 ARHGAP18 ARHGAP23 ARHGDIB ARID5B ARMCX3 ARPC5 ASAH1 ASS1 ATG9B ATP6AP1
ATP6V0E1 ATP9A ATXN10 B2M B4GALT1 BAG1 BCAM BCAS1 BIRC3 BMF BMP1 BPGM BSCL2 BTG1 C1QTNF6 C6orf132 CACNG4 CALCOCO1 CALD1 CALR CAMK2G CAMK2N1 CAV1 CAVIN1 CBLB
CBX6 CCDC80 CCN1 CD164 CD24 CD47 CD55 CD63 CD9 CD99 CDA CDC42EP3 CDC50A CDH1 CDKN2B CERCAM CES2 CETN2 CHMP1B CHMP4B CHP1 CHPF CITED2 CLDN1 CLDN4
CLIC4 CLIP4 CLN3 CLSTN3 CLTB CLU CNN2 CNOT12 COL16A1 COPG1 CORO1B CTD-2545G14 CTDSP2 CTNND1 CTSA CTSD CTSH CTSV CUL4B CXCL16 CXXC5 CYBRD1 CYP1B1 DAB2 DAD1
DAG1 DAPK1 DAZAP2 DDR1 DEGS1 DHCR7 DKK1 DNAJB2 DOCK11 DOCK8 DRAM1 DSTN DUSP10 ECH1 EDN1 EEF1A1 EEIG1 EFCAB14 EGLN3 EIF1 EIF4A2 ELF3 EPPK1 EPS8L2 ERBB2
ERBB3 ERBIN ERG28 ERGIC3 ERLEC1 ERMP1 ESYT2 EXT1 F11R FAM107B FAM114A1 FBLIM1 FBLN1 FBP1 FBXO32 FDFT1 FDPS FHL2 FILIP1L FKBP9 FN1 FRK FSTL1 FSTL3 FTL
FXYD3 FYN G6PD GABARAP GABARAPL1 GABBR2 GADD45A GALNT1 GAS6 GBA1 GBP1 GBP2 GDE1 GLUL GNAS GNPTAB GNS GOLGB1 GOLPH3 GPC1 GPRC5A GPRC5B GPX4 GRAMD2A GRN
GSN GSTK1 GSTM3 GSTM4 GSTP1 GTF2IP4 H2AC6 H3-3A HACD2 HBP1 HDAC5 HEG1 HERPUD1 HLA-A HLA-B HLA-C HLA-E HMGCR HMGCS1 HPS5 HSPA5 HSPB1 ICAM1 IDH1 IDI1
IDS IFNGR1 IGFBP3 IGFBP5 INAVA INHBA INHBB INSIG1 ITFG1 ITGAV ITGB6 ITGB8 ITM2B JAK1 JDP2 JUND JUP KDELR1 KLHL24 KLHL5 KLK5 KRT13 KRT16 KRT19 KRT7
KRT8 KRT80 LAMB2 LAMC1 LAMP1 LAMP2 LAPTM4A LCN2 LEPROT LGALS3 LGALS3BP LIMA1 LIPH LITAF LMO7 LOXL4 LRP10 MAB21L4 MAGED1 MAGED2 MAL MAN1A1 MAP2 MARCKS MARCKSL1
MBNL2 MBTPS1 MFSD1 MGAT4B MGP MMP14 MOSPD1 MSMO1 MT-ND3 MT-ND6 MTRNR2L1 MTRNR2L12 MTRNR2L8 MUC16 MUC20 MUC4 MVP MYADM MYH14 MYH9 MYL12A MYL6 MYO6 NABP1 NBR1
NCOA7 NDFIP2 NEDD9 NEU1 NEURL3 NIPSNAP1 NPC2 NPEPPS NTN4 NUCB1 OAT OBSL1 OCLN OLR1 OPN3 OPTN OS9 OSBPL9 OTUD1 P4HB PAM PAQR7 PATJ PAWR PBXIP1
PCDH7 PDE4DIP PDGFB PDLIM1 PEA15 PERP PGPEP1 PGRMC2 PHACTR2 PIK3IP1 PINK1 PJA2 PLAAT3 PLD3 PLK2 PLS3 PLXNB2 PNPLA2 PPL PPM1H PPT1 PRDX6 PRSS23 PRSS8 PSAP
PSCA PSG1 PTGES PTGIS PTGR1 PTMS PTTG1IP QPRT RAB13 RAB5B RABGAP1L RALBP1 RARRES1 RETREG1 RND3 RNF141 RNF144B RNF187 RPL13A RPL15 RPL41P2 RTN3 S100A10 S100A11 SARAF
SASH1 SAT1 SCARB2 SCD SCD5 SCNN1A SCPEP1 SDCBP SEC22B SEMA5A SERF2 SERINC1 SERINC3 SERINC5 SEZ6L2 SGPL1 SHROOM3 SKIL SKP1 SLC17A5 SLC20A2 SLC29A3 SLC2A3 SLC35E2B SLC38A2
SLC39A7 SLC44A2 SLC7A7 SLC9D1 SLPI SMIM14 SORT1 SOX4 SPINT1 SPINT2 SPP1 SPRING1 SQLE SQSTM1 SREBF2 SRP14 ST13 STAT3 STK38 STK38L TAB3 TACC1 TACSTD2 TAGLN2 TAPBP
TAX1BP1 TAX1BP3 TES TFG TFPI2 TGFB2 TIMP2 TIMP3 TINAGL1 TINCR TKT TM4SF1 TM9SF2 TMBIM1 TMBIM6 TMC4 TMEM106B TMEM123 TMEM127 TMEM139 TMEM165 TMEM263 TMEM45A TMEM45B TMEM59
TMSB4X TNFAIP2 TNFRSF21 TNS3 TOR1AIP2 TPM1 TPM4 TPRA1 TPT1 TRAFD1 TRAM1 TRIM16 TRIM16L TRIM29 TSC22D3 TTC3 TTC9 TUBA1A TUFT1 TXNIP UBC UBD UBE2D1 UBE2H UBE2J1
UBL3 UCHL1 UGCG UGT1A6 ULK1 UPK2 VASN VAT1 VCL VGLL1 VGLL3 VMP1 VSIR WBP2 WDR1 WWC1 YIPF2 YIPF3 YPEL3 YPEL5 ZBED10P ZFAND5 ZYX

Down-regulated or lower (498):
ABCF2, ACLY, ACTR2, ADAMTS12, ADGRF5, AGO2, AGRN, AHCY, AHSA1, AK2, ALCAM, ALDOA, AMD1, AMOTL1, ANLN, ANO1, ANP32B, ANXA5, AP2B1, ARHGAP29, ASPH, ATAD2, ATIC, ATP1A1, ATP2A2,
ATP5F1B, BCL9L, BCLAF1, BLTP2, BMAL2, BOP1, BRD4, BRI3BP, BZW1, BZW2, C1QBP, CAD, CALM2, CANX, CAPN2, CAPRIN1, CARD11, CBX3, CBX5, CCNA2, CCNB1, CCND1, CCT2, CCT3, CCT4,
CCT5, CCT6A, CCT7, CCT8, CD44, CDC20, CDC37, CDC6, CDCA7L, CDCP1, CDK1, CEACAM6, CELF1, CENPF, CFL1, CHCHD2, CHD4, CIP2A, CKAP5, CLTC, CLUH, CMTM4, CNBP, CNOT1, COL6A1,
COLGALT1, COTL1, CS, CSDE1, CSE1L, CTNNAL1, CTNNB1, CTSC, CYC1, CYCS, DCBLD2, DDB1, DDX18, DDX21, DDX39B, DDX3X, DESI1, DHCR24, DHRS2, DHX15, DHX9, DIAPH1, DKC1, DLST, DNAJB1,
DNAJC10, DNMT1, DUSP4, DVL1, DYNC1H1, EBNA1BP2, ECPAS, ECT2, EEF1D, EEF1G, EEF2, EFHD2, EFNB2, EFTUD2, EGFR, EIF1AX, EIF2S1, EIF2S3, EIF3A, EIF3B, EIF3C, EIF3D, EIF3E, EIF3I, EIF4A1,
EIF4G1, EIF4G2, EIF4H, EIF5, EIF5A, EIF5B, EMP1, ENO1, EPAS1, EPCAM, EPHA2, ERGIC1, ETF1, EWSR1, EZR, FAM120A, FANCI, FARSB, FASN, FAT1, FBL, FEN1, FERMT1, FKBP1A, FKBP4,
FLII, FLNB, FOSL1, FUS, FXYD5, G3BP1, GALNT10, GANAB, GAPDH, GART, GATAD2A, GCN1, GMPS, GPI, GSPT1, H1-0, H2AZ1, HAT1, HCFC1, HDGF, HEATR1, HIF1A, HK1, HMGA1, HMGA2,
HMGB1, HNRNPA1, HNRNPA2B1, HNRNPA3, HNRNPAB, HNRNPC, HNRNPD, HNRNPF, HNRNPH1, HNRNPK, HNRNPL, HNRNPM, HNRNPU, HNRNPUL1, HPCAL1, HS6ST2, HSP90AB1, HSPA4, HSPA8, HSPA9, HSPD1, HSPE1, HSPH1, IARS1, IGF2R,
IGFBP4, IL6ST, ILF3, IPO5, IPO7, IQGAP1, IRAK1, ITGA2, ITGA3, ITGA6, ITGB1, ITGB4, ITGB5, ITPR3, ITPRID2, JPT1, KARS1, KHSRP, KIF1C, KPNA2, KPNB1, KRT18, LAMA3, LAMA4, LAMB1,
LAMB3, LAMC2, LARP1, LDHA, LDHB, LDLR, LETM1, LMNB1, LMNB2, LPCAT1, LRPPRC, LRRC59, MACF1, MAP4K4, MAPK13, MAT2A, MATR3, MBOAT2, MCFD2, MCM3, MCM4, MCM5, MCM7, MET, MKI67,
MLEC, MPRIP, MSH6, MSN, MT-ATP6, MT-CO1, MT-CO2, MT-CO3, MT-CYB, MT-ND1, MT-ND2, MT-ND4, MT-ND4L, MT-ND5, MTDH, MTHFD1, MYBBP1A, MYBL2, MYC, MYEOV, NAA50, NACC1, NAMPT, NAP1L1, NCAPD2,
NCAPD3, NCAPG2, NCEH1, NCKAP1, NCLN, NCOR2, NDC1, NEDD4L, NFE2L3, NIBAN2, NME1, NME2, NOC2L, NOLC1, NONO, NOP56, NOTCH2, NPM1, NRP2, NSD2, NSUN2, NT5E, NUCKS1, NUCLEOLIN, NUDC,
NUP155, NUP188, NUP205, NUP210, NUP50, ODC1, OLA1, OPA1, PA2G4, PABPC1, PAICS, PARP1, PCDH1, PCNA, PDIA4, PES1, PFN1, PGAM1, PGK1, PHB1, PHLDA1, PKM, PKN1, PLAT, PLEC,
PLK1, PLXNA1, PMEPA1, PODXL, POLD2, PPIA, PPIF, PPM1G, PPP6R1, PRKCSH, PRKDC, PRMT1, PRNP, PRPF19, PRPF8, PRRC2A, PRRC2B, PRRC2C, PSMC3, PSMD11, PSMD2, PSME3, PTBP1, PTBP3, PTDSS1,
PTGES3, PTGFRN, PTMA, PTP4A2, PTPN11, PTPRF, PUF60, PXDN, QSER1, QSOX1, RACK1, RAD21, RAD23B, RAI14, RAN, RANBP2, RANGAP1, RBMX, RPL14, RPL17, RPL24, RPL27, RPL3, RPL32, RPL35,
RPL4, RPL41, RPL5, RPL6, RPL7A, RPL7L1, RPL8, RPLP0, RPS10, RPS17, RPS2, RPS24, RPS3, RPS6KA4, RPS7, RPSA, RRM2, RSL1D1, RTN4, RUVBL2, SACK1A, SACK1H, SBF1, SCRIB, SDC1,
SELENOI, SERBP1, SERPINE1, SET, SF1, SF3B3, SFPQ, SFRP1, SIPA1L1, SLC1A5, SLC20A1, SLC25A5, SLC43A3, SLC7A1, SLCO4A1, SMARCA4, SMC4, SNRNP200, SNRNP70, SNRPB, SNU13, SRCAP, SRPK1, SRRM2, SRSF1,
SRSF2, SRSF3, SRXN1, SSR3, SSRP1, ST3GAL1, STARD7, STC2, STIP1, STRAP, SULF2, SYNCRIP, TACC3, TARS1, TCOF1, TCP1, TFDP1, TFRC, TGFBI, TGM2, TMPO, TNFAIP3, TNIK, TNPO2, TOMM40,
TOMM70, TOP1, TOP2A, TPI1, TPM3, TPX2, TRAP1, TRIM28, TRIP12, TRIP13, TSC22D1, TSR1, TTLL12, TUBA1B, TUBA1C, TUBB, TUBB4B, TUFM, TXN, TXNRD1, U2AF2, UBASH3B, UBE2S, UBE3C, UBQLN1,
UCK2, UGGT1, UHRF1, USP7, VARS1, VCP, VDAC1, WDR3, WDR43, WDR77, WNK1, XPO1, XPO5, XPO6, XPOT, XRCC5, XRCC6, YBX1, YWHAE, YWHAG, YWHAQ, YWHAZ, ZMIZ2
